Gene set: GSE180951 1 V 3 BLEOMYCIN MOUSE
Species: Mus musculus
Database: Enrichr library RummaGEO DrugPerturbations 2025
Study: GSE180951
Set type: genes differentially expressed after treatment with a drug or compound
Resource: https://rummageo.com/

Up-regulated or higher (24):
- Ankrd2 (ankyrin repeat domain 2)
- Chp2 (calcineurin-like EF hand protein 2)
- Clic6 (chloride intracellular channel 6)
- Crocc2 (ciliary rootlet coiled-coil, rootletin family member 2)
- Dnaaf5 (dynein, axonemal assembly factor 5)
- Dusp26 (dual specificity phosphatase 26)
- Foxi2 (forkhead box I2)
- Hao2 (hydroxyacid oxidase 2)
- Hars1 (histidyl-tRNA synthetase 1)
- Hjv (hemojuvelin BMP co-receptor)
- Htr1a (5-hydroxytryptamine (serotonin) receptor 1A)
- Kcna6 (potassium voltage-gated channel, shaker-related, subfamily, member 6)
- Kcnt2 (potassium channel, subfamily T, member 2)
- Muc21 (mucin 21)
- Nme8 (NME/NM23 family member 8)
- Pax2 (paired box 2)
- Pla2g4d (phospholipase A2, group IVD)
- Prokr1 (prokineticin receptor 1)
- Rfx8 (regulatory factor X 8)
- S100a14 (S100 calcium binding protein A14)
- Slc9a2 (solute carrier family 9 (sodium/hydrogen exchanger), member 2)
- Spata20 (spermatogenesis associated 20)
- Spire2 (spire type actin nucleation factor 2)
- Ugt3a1 (UDP glycosyltransferases 3 family, polypeptide A1)

Down-regulated or lower (7):
Abcg4, Bik, Coq8a, Elmo2, Foxs1, Sycp3, Zfta
